Set: BRD-K13049116_BMS-754807_A549_6.0_h_10.0_um
Species: Homo sapiens
Database: Harmonizome dataset LINCS L1000 CMAP Signatures of Differentially Expressed Genes for Small Molecules
Set type: small molecule perturbation
Association: gene-small molecule associations by differential expression of gene following small molecule perturbation
Measurement: gene expression by L1000 assay

Increased expression (39):
- 1060P11.3
- ACSL1 (acyl-CoA synthetase long chain family member 1)
- ADIPOQ (adiponectin, C1Q and collagen domain containing)
- BNIP3L (BCL2 interacting protein 3 like)
- BTG1 (BTG anti-proliferation factor 1)
- CBLB (Cbl proto-oncogene B)
- CYP1B1 (cytochrome P450 family 1 subfamily B member 1)
- DDIT4 (DNA damage inducible transcript 4)
- DDX17 (DEAD-box helicase 17)
- DESI2 (desumoylating isopeptidase 2)
- EHBP1L1 (EH domain binding protein 1 like 1)
- G0S2 (G0/G1 switch 2)
- GARRE1 (granule associated Rac and RHOG effector 1)
- GOLGA8A (golgin A8 family member A)
- H1-0 (H1.0 linker histone)
- IGF1R (insulin like growth factor 1 receptor)
- IGFBP5 (insulin like growth factor binding protein 5)
- IGFBP6 (insulin like growth factor binding protein 6)
- JUND (JunD proto-oncogene, AP-1 transcription factor subunit)
- KIF14 (kinesin family member 14)
- KRAS (KRas proto-oncogene, GTPase)
- NPY1R (neuropeptide Y receptor Y1)
- NRIP1 (nuclear receptor interacting protein 1)
- NT5E (5'-nucleotidase ecto)
- PDE8B (phosphodiesterase 8B)
- PLIN1 (perilipin 1)
- PRKAR2B (protein kinase cAMP-dependent type II regulatory subunit beta)
- PTGES (prostaglandin E synthase)
- PTGS2 (prostaglandin-endoperoxide synthase 2)
- RAP1GAP (RAP1 GTPase activating protein)
- RBPMS (RNA binding protein, mRNA processing factor)
- S100P (S100 calcium binding protein P)
- SAT1 (spermidine/spermine N1-acetyltransferase 1)
- SRRM2 (serine/arginine repetitive matrix 2)
- TBL1X (transducin beta like 1 X-linked)
- TNFAIP6 (TNF alpha induced protein 6)
- TPBG (trophoblast glycoprotein)
- TSPYL5 (TSPY like 5)
- TXNIP (thioredoxin interacting protein)

Decreased expression (38):
- CXCL8 (C-X-C motif chemokine ligand 8)
- BLNK (B cell linker)
- RGS5 (regulator of G protein signaling 5)
- BCL11A (BCL11 transcription factor A)
- PPP1R3C (protein phosphatase 1 regulatory subunit 3C)
- MEIS2 (Meis homeobox 2)
- SAMD4A (sterile alpha motif domain containing 4A)
- TFRC (transferrin receptor)
- SCG2 (secretogranin II)
- SDC2 (syndecan 2)
- DDX3X (DEAD-box helicase 3 X-linked)
- CALD1 (caldesmon 1)
- RPIA (ribose 5-phosphate isomerase A)
- NOP16 (NOP16 nucleolar protein)
- EPN2 (epsin 2)
- FOSL1 (FOS like 1, AP-1 transcription factor subunit)
- CCL2 (C-C motif chemokine ligand 2)
- RPP40 (ribonuclease P/MRP subunit p40)
- PALLD (palladin, cytoskeletal associated protein)
- EIF1AX (eukaryotic translation initiation factor 1A X-linked)
- FASTKD5 (FASTK mitochondrial RNA regulator 5)
- MOXD1 (monooxygenase DBH like 1)
- PMM2 (phosphomannomutase 2)
- HSPH1 (heat shock protein family H (Hsp110) member 1)
- MEIS1 (Meis homeobox 1)
- CEBPZ (CCAAT enhancer binding protein zeta)
- SHB (SH2 domain containing adaptor protein B)
- SHROOM2 (shroom family member 2)
- PEA15 (proliferation and apoptosis adaptor protein 15)
- MFAP4 (microfibril associated protein 4)
- DNAJA1 (DnaJ heat shock protein family (Hsp40) member A1)
- ADGRL2 (adhesion G protein-coupled receptor L2)
- GADD45B (growth arrest and DNA damage inducible beta)
- HSPD1 (heat shock protein family D (Hsp60) member 1)
- S100A8 (S100 calcium binding protein A8)
- NXN (nucleoredoxin)
- CSRP2 (cysteine and glycine rich protein 2)
- STAT1 (signal transducer and activator of transcription 1)
